Organism: Homo sapiens
Source: Enrichr library LINCS L1000 Chem Pert
Set type: genes differentially expressed after treatment with a drug or compound
Resource: https://clue.io/

Up-regulated or higher (68):
- ABHD4 (abhydrolase domain containing 4, N-acyl phospholipase B)
- ALDH3A2 (aldehyde dehydrogenase 3 family member A2)
- ANKRD10 (ankyrin repeat domain 10)
- APOD (apolipoprotein D)
- APOE (apolipoprotein E)
- AQP3 (aquaporin 3 (Gill blood group))
- BCL6 (BCL6 transcription repressor)
- C1RL (complement C1r subcomponent like)
- CCDC28A (coiled-coil domain containing 28A)
- CCL4 (C-C motif chemokine ligand 4)
- CCPG1 (cell cycle progression 1)
- CD163 (CD163 molecule)
- CD55 (CD55 molecule (Cromer blood group))
- CFI (complement factor I)
- CP (ceruloplasmin)
- CTSK (cathepsin K)
- DAB2 (DAB adaptor protein 2)
- ERBB3 (erb-b2 receptor tyrosine kinase 3)
- F13A1 (coagulation factor XIII A chain)
- FMOD (fibromodulin)
- FOXO4 (forkhead box O4)
- FRZB (frizzled related protein)
- FST (follistatin)
- GABARAPL1 (GABA type A receptor associated protein like 1)
- GBP2 (guanylate binding protein 2)
- GLUL (glutamate-ammonia ligase)
- H2BC21 (H2B clustered histone 21)
- H3-3B (H3.3 histone B)
- HMOX1 (heme oxygenase 1)
- KLHDC2 (kelch domain containing 2)
- KLHL24 (kelch like family member 24)
- LGALS8 (galectin 8)
- LRP10 (LDL receptor related protein 10)
- MAN1A1 (mannosidase alpha class 1A member 1)
- MKRN1 (makorin ring finger protein 1)
- MVP (major vault protein)
- PACSIN2 (protein kinase C and casein kinase substrate in neurons 2)
- PBXIP1 (PBX homeobox interacting protein 1)
- PDGFD (platelet derived growth factor D)
- PERP (p53 apoptosis effector related to PMP22)
- PLAAT4 (phospholipase A and acyltransferase 4)
- PLCB1 (phospholipase C beta 1)
- PPBP (pro-platelet basic protein)
- PTN (pleiotrophin)
- RAB31 (RAB31, member RAS oncogene family)
- RARRES2 (retinoic acid receptor responder 2)
- RGL1 (ral guanine nucleotide dissociation stimulator like 1)
- RPS27L (ribosomal protein S27 like)
- RTN2 (reticulon 2)
- SAT1 (spermidine/spermine N1-acetyltransferase 1)
- SCGB1D2 (secretoglobin family 1D member 2)
- SCGB2A2 (secretoglobin family 2A member 2)
- SELENBP1 (selenium binding protein 1)
- SELENOP (selenoprotein P)
- SERPINB9 (serpin family B member 9)
- SLC16A4 (solute carrier family 16 member 4)
- SLC46A3 (solute carrier family 46 member 3)
- SMPDL3A (sphingomyelin phosphodiesterase acid like 3A)
- STOM (stomatin)
- TMEM50A (transmembrane protein 50A)
- TMT1A (thiol methyltransferase 1A)
- TNFSF10 (TNF superfamily member 10)
- TPP1 (tripeptidyl peptidase 1)
- TSC22D3 (TSC22 domain family member 3)
- TXNIP (thioredoxin interacting protein)
- VAV3 (vav guanine nucleotide exchange factor 3)
- VWA5A (von Willebrand factor A domain containing 5A)
- WDTC1 (WD and tetratricopeptide repeats 1)

Down-regulated or lower (32):
- BEX1 (brain expressed X-linked 1)
- FOSL1 (FOS like 1, AP-1 transcription factor subunit)
- SRM (spermidine synthase)
- PAICS (phosphoribosylaminoimidazole carboxylase and phosphoribosylaminoimidazolesuccinocarboxamide synthase)
- MYBL2 (MYB proto-oncogene like 2)
- FBP1 (fructose-bisphosphatase 1)
- PNP (purine nucleoside phosphorylase)
- TGFA (transforming growth factor alpha)
- CA2 (carbonic anhydrase 2)
- CDC25A (cell division cycle 25A)
- G0S2 (G0/G1 switch 2)
- L1CAM (L1 cell adhesion molecule)
- IPO5 (importin 5)
- SLC43A3 (solute carrier family 43 member 3)
- TUBB2A (tubulin beta 2A class IIa)
- PPP1R3C (protein phosphatase 1 regulatory subunit 3C)
- S100A7 (S100 calcium binding protein A7)
- SRP72 (signal recognition particle 72)
- MMP12 (matrix metallopeptidase 12)
- SRPRB (SRP receptor subunit beta)
- CD24 (CD24 molecule)
- FABP4 (fatty acid binding protein 4)
- CEP15 (centrosomal protein 15)
- SQLE (squalene epoxidase)
- IFRD2 (interferon related developmental regulator 2)
- AK4 (adenylate kinase 4)
- BZW2 (basic leucine zipper and W2 domains 2)
- GPI (glucose-6-phosphate isomerase)
- MYBL1 (MYB proto-oncogene like 1)
- MICAL2 (microtubule associated monooxygenase, calponin and LIM domain containing 2)
- PPARG (peroxisome proliferator activated receptor gamma)
- ODC1 (ornithine decarboxylase 1)

Gene list: LJP006 BT20 24H-GDC-0941-0.37
